Organism: Homo sapiens
Source: Enrichr library RummaGEO DrugPerturbations 2025
Set type: genes differentially expressed after treatment with a drug or compound
Resource: https://rummageo.com/

Up-regulated or higher (664):
ABCA2, ABCC1, ABCC3, ABHD14B, ABHD4, ABI3BP, ACAD11, ACADVL, ACD, ACO1, ACOT8, ACOT9, ACSS2, ADAMTS2, ADAMTS7, ADAMTSL4, ADARB1, ADAT2, ADGRG1, ADM, AEBP1, AGTRAP, AHCYL1, AKAP12, AKAP8L,
AKR1A1, AKR1B1, AKR1C1, AKR1C2, AKT3, ALDH3A2, ALDH3B1, ALDOC, AMN1, AMPD3, ANAPC11, ANAPC13, ANKMY1, AOX1, AP1S1, APCDD1L, APLP2, APOBEC3C, APP, APRT, ARHGAP23, ARL10, ARMCX3, ARRDC2, ASB1,
ASPH, ASPHD1, ATP5MC2, ATP6V1A, B3GALT2, B3GNT9, B4GAT1, BBC3, BBLN, BBS2, BCAM, BCKDHA, BCL6, BDNF, BGN, BIRC3, BKGD, BLVRB, BMP1, BTAF1, BTBD2, BTG2, C1orf198, C22orf23, CABYR,
CADM3, CALCOCO1, CALU, CAMKK1, CCBE1, CCDC80, CCDC85B, CCL5, CCN2, CCNG1, CCNI, CCPG1, CD151, CD44, CD59, CD68, CDC42EP5, CDC50A, CDH13, CDH8, CDPF1, CEP170B, CERCAM, CFB, CFLAR,
CGREF1, CHKA, CHPF, CKAP4, CLIP4, CLPX, CMBL, CMIP, CMTM4, CNTN3, COG6, COL11A1, COL4A1, COL4A4, COL8A2, CPM, CRELD1, CRIM1, CRISPLD2, CRLF1, CRTC1, CTIF, CTSB, CUL4B, CYB5A,
CYBRD1, DCAF10, DCAF16, DCAKD, DDAH1, DDHD2, DDX3Y, DEAF1, DENND11, DENND3, DGKA, DGKD, DGKH, DHRS3, DIAPH2, DKK3, DNAH1, DNAJB5, DNASE1L1, DOK7, DUSP12, DUSP5, EBPL, ECH1, ECI2,
EDIL3, EEF1A1, EEF2, EFEMP2, EGR1, EIF4A2, ELOB, EML2, ENG, ENO2, EPDR1, EPG5, EPHX1, ERGIC1, ERLEC1, ERMP1, ESM1, ETFB, EVA1B, EVA1C, EZH1, FAHD2B, FAM107B, FAM114A1, FAM163B,
FAM234A, FBLN1, FBLN2, FBLN5, FBN1, FBN2, FBXO32, FCGRT, FDFT1, FDXR, FERMT3, FEZ2, FGF13, FGFR1OP2, FHL2, FKBP10, FKBP14, FKBP9, FLYWCH1, FN1, FNDC4, FNTA, FOXO1, FSTL1, FSTL3,
FTL, FXR2, FZD7, GAA, GABARAPL1, GADD45A, GALNT11, GALNT18, GANAB, GCLC, GCN1, GDF15, GNAS, GOLGA2, GOLGA8B, GPC1, GPR176, GPRC5A, GPSM1, GPX1, GPX7, GRID1, GRN, GSDME, GSN,
GSR, GSTM3, GSTO1, GSTT1, HABP4, HAGH, HAGHL, HCLS1, HEATR5A, HEBP2, HEG1, HGSNAT, HHIP, HIF1A, HIPK2, HLA-A, HLA-B, HLA-E, HLTF, HMG20A, HMGA1, HMGCL, HOMER2, HOXA5, HPCAL1,
HS3ST3B1, HSD11B1, HSPG2, IAH1, ICAM1, ID3, IFI30, IGDCC4, IGF2, IGF2BP2, IGFBP3, IGFBP4, IGFBP5, IGFBP7, IL13RA1, IL15RA, IL32, IL7R, INPP4A, IRAK3, ITGA1, ITGA4, ITGA5, ITGB3, ITGB5,
ITPR1, ITPR2, JAG2, JAK1, KATNAL1, KBTBD11, KCNAB2, KCNG1, KCNN4, KDELR3, KHNYN, KIF3C, KITLG, KLF11, KLF9, KLHL24, KLHL36, KLHL5, KRT7, KRT81, KYAT1, L3HYPDH, LACC1, LAMA4, LAMB1,
LARS1, LEPROT, LGALS3, LGMN, LMAN1, LMF1, LMNB2, LMO4, LOC102724428, LOC112694756, LOX, LOXL1, LOXL2, LPCAT4, LPP, LRATD2, LRP11, LRRC8D, LTBP4, LXN, LZTS2, MACROD1, MAGED1, MAN2A2, MAOA,
MAP3K6, MAPK8IP3, MAST2, MBOAT2, MEGF6, MEGF9, MELTF, METRNL, MFGE8, MGST1, MIB2, MIEN1, MINAR1, MKNK2, MLPH, MMP11, MMP23B, MOB3C, MOGAT1, MOGS, MPRIP, MRC2, MROH1, MSMO1, MXD4,
MYDGF, MYL12B, MYL9, MYO15B, MYO18B, MYO1E, MYRF, MZT2B, NAALADL2, NABP1, NALCN, NANS, NBR1, NCAPG, NCOA3, NCS1, NDEL1, NECAB3, NFE2L3, NFKB2, NHERF2, NME3, NME4, NMT2, NOL3,
NOMO1, NOTCH3, NPAS1, NPRL3, NQO1, NR1D1, NR1D2, NR1H2, NRBP2, NRCAM, NTN4, NUFIP2, OCRL, OLAH, OPLAH, OSGIN1, OSGIN2, OXTR, P2RX5, P3H1, P3H4, P4HA1, P4HA2, PACC1, PACS1,
PACS2, PANX2, PAPLN, PAPPA, PAPSS2, PARP3, PARVA, PARVB, PAWR, PCBP3, PCCA, PCOLCE2, PCYOX1L, PDCD4, PDE4DIP, PDGFB, PDIA5, PDK4, PDLIM5, PDXDC1, PEAR1, PER1, PERP, PEX6, PFDN5,
PFKFB2, PFKM, PFKP, PFN2, PGM1, PHC2, PHF1, PHF24, PHGDH, PHLDA3, PHYH, PIEZO1, PIGL, PINK1, PISD, PKN1, PLA2G12A, PLAT, PLD3, PLIN2, PLOD1, PLOD3, PLPPR2, PLXNA2, PLXNB1,
PLXNB2, PLXND1, PNRC1, POLD4, POLGARF, POLRMT, PPARA, PPM1J, PPP3CA, PRDX1, PRDX5, PROCR, PRR15, PSMB10, PSTPIP2, PTCHD4, PTGR1, PTOV1, PTPN3, PTPRF, PTPRJ, PTPRM, PTPRS, PXDN, PYGB,
PYGL, QSOX1, R3HDM2, RAB11FIP3, RAB3GAP1, RABL2A, RAP1GAP2, RARB, RARG, RARRES1, RBL2, RCN3, RELB, REM1, RFLNB, RGMB, RHOQ, RILPL1, RNF207, RPL12, RPL28, RPL3, RPL30, RPL31, RRAS,
RRM2B, RSPH3, RSRP1, RUSC2, S100A6, S1PR3, SBF2, SC5D, SCARB1, SCHIP1, SCRN2, SDC4, SEC14L1, SEC14L2, SEC22B, SEL1L3, SELENOM, SEMA4F, SERF2, SERPINB6, SERPINB9, SERPINE1, SERPINF1, SERPING1, SESN1,
SESTD1, SFTPA2, SH3KBP1, SHANK3, SHC1, SHROOM3, SIGIRR, SIX4, SLC10A3, SLC11A2, SLC16A12, SLC16A5, SLC22A17, SLC25A37, SLC2A10, SLC33A2, SLC38A1, SLC3A2, SLC50A1, SLC66A3, SLC6A6, SLC6A8, SLC7A11, SMAD2, SMAD6,
SMIM14, SNRPN, SORT1, SPAG9, SPATA18, SPEG, SPOCK1, SPRY4, SPRYD3, SPTBN2, SQOR, SQSTM1, SRGAP1, SRPX2, SRXN1, SSPN, STOM, STON1, STX4, SUCLG2, SUGP2, SULF1, SULF2, SYNGR2, SYT15B,
TAGLN, TALDO1, TAPBP, TARBP1, TFPI2, TGFBI, TGIF1, TGM2, THBS2, TIMP1, TIMP3, TINAGL1, TKT, TLCD5, TMED3, TMED4, TMEM106A, TMEM129, TMEM178B, TMEM42, TMEM50A, TMEM59L, TMEM68, TMEM80, TNFRSF10B,
TNFRSF10C, TNFRSF10D, TNFRSF21, TNIP1, TNIP2, TOB1, TRIM16, TRIM56, TRIP10, TRNP1, TRPC4, TRPM4, TSKU, TSPAN14, TSPAN4, TTC17, TTC21B, TTC3, TTC39C, TTLL1, TTLL3, TUT7, TXN2, TXNIP, TXNRD1,
TYSND1, UBL4A, UBXN6, UGDH, ULK2, UNKL, UQCR11, USP20, VAMP5, VASH1, VASN, VAT1, VEGFB, VGF, VGLL3, VMP1, VPS33B, VSIR, WBP2, WDR13, WIPI1, WNK4, WNT2B, WNT5B, XYLT2,
YIPF2, YPEL2, ZBTB4, ZBTB7A, ZC3H6, ZDHHC18, ZDHHC7, ZFC3H1, ZFP36L1, ZMAT3, ZMYM2, ZNF25, ZNF581, ZNF83

Down-regulated or lower (956):
ABCE1, ABHD5, ABL2, ACAD9, ACIN1, ACP2, ACTL6A, ACTR3, ADAM9, ADAR, ADD1, ADGRL4, ADPGK, AGPS, ALCAM, ALDH1A2, ALPK2, ALYREF, AMIGO2, AMOTL1, ANKRD50, ANKRD52, ANLN, ANP32A, ANP32E,
ANTXR1, ANXA5, ANXA6, AP2B1, AP3B1, APEX1, AQR, ARHGAP11A, ARHGAP21, ARHGAP35, ARHGDIA, ARL6IP1, ARPC1A, ARPC4-TTLL3, ARPC5L, ASF1B, ASH2L, ASL, ASPM, ATAD3A, ATF4, ATG2B, ATP1A4, ATP2B1, ATP6V1D,
AURKA, AURKB, B3GNT5, BAG1, BAZ1B, BCAR1, BCAS2, BCLAF1, BIRC5, BLZF1, BMPR1A, BMS1, BNC2, BOP1, BRCA1, BRCA2, BRCC3, BRD4, BRIP1, BRMS1L, BUB1, BUB1B, BZW1, C11orf58, C1QBP,
C21orf58, C5orf34, CACYBP, CALM1, CALM3, CANX, CAP1, CAPN1, CAPRIN1, CASP8, CAV1, CAVIN1, CAVIN2, CAVIN3, CBFB, CBX1, CCAR1, CCDC137, CCDC152, CCDC18, CCDC6, CCDC85A, CCDC86, CCNA1, CCNA2,
CCNB1, CCNB2, CCND3, CCNE2, CCNF, CCT2, CCT3, CCT5, CCT6A, CCT7, CD200, CD276, CDC123, CDC20, CDC27, CDC37, CDC42EP3, CDC45, CDC6, CDCA2, CDCA3, CDCA4, CDCA5, CDCA8, CDH2,
CDK1, CDK12, CDK2, CDK4, CDKN2C, CDT1, CDYL, CEBPZ, CEMIP2, CENPE, CENPF, CENPM, CENPN, CENPO, CENPW, CEP135, CEP162, CEP55, CEP57, CEP63, CEP78, CHAF1A, CHD8, CHEK1, CHML,
CILK1, CIP2A, CKAP2, CKAP2L, CKS1B, CLN6, CLPTM1, CLPTM1L, CLSPN, CLTA, CMPK2, CNDP2, CNN2, COL12A1, COPS3, COPS5, COPS8, COX20, CPSF3, CPSF7, CRACR2A, CSE1L, CSNK2B, CTR9, CTSC,
CYB5B, CYP2S1, CYP4V2, CYRIA, CYRIB, DAB2IP, DBF4, DBI, DBN1, DBNL, DCBLD2, DCTN1, DDX1, DDX18, DDX23, DDX39A, DDX39B, DDX3X, DDX42, DDX46, DDX49, DDX6, DEK, DENR, DEPDC1,
DEPDC1B, DHDDS, DHFR, DHX15, DHX34, DHX9, DIS3L, DLGAP5, DNA2, DNAJA1, DNAJC13, DNAJC5, DNAJC7, DNAJC9, DNMT1, DNPEP, DNTTIP2, DOCK9, DOP1A, DPY19L1, DPYSL2, DPYSL3, DRP2, DSEL, DTL,
DUT, DYNC2I2, E2F7, EBNA1BP2, ECD, ECHDC1, ECT2, EDN1, EEF1D, EFHD2, EHD1, EHD4, EID1, EIF1AX, EIF2B1, EIF3B, EIF3M, EIF4A1, EIF4EBP2, EIF4G1, EIF4G2, EIF5, EIF5AL1, EIF6, ELAC1,
ELOA, EME1, EMP1, ENAH, ENC1, ENO1, ENTPD7, EPB41L2, EPHB2, EPSTI1, ERCC6, ERCC6L, ESCO2, ESPL1, ETF1, EVI2A, EWSR1, EXO1, EXOG, EXOSC10, EXOSC6, EXOSC8, EXTL2, EZH2, FAHD1,
FAM111A, FAM111B, FAM13B, FAM241A, FAM32A, FANCD2, FANCI, FBXL18, FBXO5, FEN1, FERMT2, FERRY3, FIGNL1, FILIP1L, FJX1, FKBP3, FMNL3, FMR1, FOXM1, FRG1, FRMD4A, FRMD6, FSCN3, FUS, FZD8,
G3BP1, GABBR2, GALNT15, GAPDH, GCSH, GDAP1, GDI2, GFM1, GINS1, GINS2, GINS4, GLCE, GLIPR1, GLYR1, GMFB, GMNN, GMPPB, GNAI3, GNL1, GNL3L, GOLM1, GON7, GPR39, GRWD1, GSTCD,
GTF3C2, GTF3C5, GTSE1, GUCY1A2, GULP1, GXYLT1, H2AX, H2AZ1, H2AZ2, H3-3B, HAPLN1, HAT1, HAUS5, HCFC1, HDAC2, HDGF, HEATR1, HELLS, HERC2, HERC6, HIVEP1, HIVEP3, HJURP, HMGA2, HMGB1,
HMGB3, HMGN2, HMMR, HMOX2, HNRNPA0, HNRNPA2B1, HNRNPA3, HNRNPAB, HNRNPC, HNRNPD, HNRNPDL, HNRNPF, HNRNPH1, HNRNPH3, HNRNPK, HNRNPL, HNRNPM, HNRNPR, HNRNPU, HNRNPUL1, HSD17B10, HSP90AB1, HSPA1A, HSPA8, HSPA9,
HSPBP1, HSPD1, HSPH1, IFI16, IFI27, IFI35, IFIT1, IFIT5, IFITM3, IFRD2, IGF2R, IL17RA, ILF2, ILF3, ILK, ILKAP, INCENP, INO80, INPP5A, IPO4, IPO8, IPO9, IQGAP1, IQGAP3, ISG15,
JMJD1C, JPT2, KANSL1, KCTD10, KHDRBS1, KHSRP, KIAA1549L, KIF11, KIF14, KIF15, KIF18A, KIF18B, KIF20A, KIF20B, KIF22, KIF23, KIF24, KIF4A, KIF5B, KIFC1, KIRREL1, KLHL4, KNL1, KNTC1, KPNA2,
KPNB1, KRT8, KTN1, LAP3, LARP4, LBR, LGR4, LIAS, LMCD1, LMNA, LMNB1, LMNB2, LPCAT2, LPIN1, LRIF1, LRIG1, LRP6, LRRC59, LRRC8B, LSG1, LSM3, LUZP1, LYPD1, MAD2L1, MAEA,
MAK16, MAPK1, MAPK1IP1L, MAPRE1, MASTL, MAT2A, MCAM, MCC, MCFD2, MCM10, MCM3, MCM4, MCM5, MCM6, MCM7, MCM8, MCOLN1, MDC1, MECOM, MEF2A, MELK, MESD, MEST, METTL13, MFSD1,
MICU2, MIDEAS, MIS18BP1, MKI67, MLH1, MMP16, MMS22L, MPZL3, MRE11, MRM2, MRPL15, MRPL30, MRPL52, MRRF, MTDH, MTG1, MTMR2, MTMR6, MTRF1L, MX2, MYADM, MYBBP1A, MYBL2, MYD88, MYH10,
MYO1B, MYRFL, NAA15, NAP1L5, NAPSA, NARS1, NASP, NAT10, NCAPD2, NCAPG, NCAPG2, NCAPH, NCBP1, NCOA4, NCOA5, NDC1, NDC80, NDOR1, NDST1, NDUFV2, NEDD4, NEK2, NEMP1, NES, NETO2,
NF2, NFIB, NFIX, NFYC, NHSL1, NIFK, NIN, NME1, NOC2L, NOC4L, NOL11, NOL9, NONO, NOP56, NOP58, NPM1, NR2F2, NRAS, NREP, NRGN, NRM, NRP1, NSD2, NSG1, NTM,
NUCKS1, NUDT16, NUF2, NUP107, NUP153, NUP160, NUP50, NUP62, NUP93, NUSAP1, OAS1, OAS3, OBI1, OGFOD1, OGFR, OXA1L, OXCT1, PAF1, PAGR1, PAICS, PALM2AKAP2, PAPOLA, PARP1, PARP9, PARPBP,
PBK, PBRM1, PCBP1, PCBP2, PCDH18, PCM1, PCNA, PCNT, PCNX3, PDAP1, PDE10A, PDE12, PEG10, PES1, PEX26, PEX3, PFAS, PFN1, PGAM4, PGK1, PHACTR2, PHAX, PHF20L1, PHF23, PHF3,
PHLDB1, PICALM, PIK3R3, PINX1, PIP5K1C, PKM, PKMYT1, PKN3, PLAGL1, PLK1, PLK4, PLXDC2, PMEPA1, PMP22, PNO1, PNPT1, POFUT1, POLA1, POLD1, POLD2, POLE, POLE3, POLK, POLR1A, POLR1B,
POLR2A, POLR2B, PPIA, PPIB, PPM1G, PPP2CA, PPP2R1B, PPP3CA, PPP3R1, PPP4R1, PPP6R3, PRC1, PRCC, PRELID1, PRIM1, PRKDC, PRMT5, PRMT6, PRPF19, PRPF40A, PRR11, PRRX1, PRTFDC1, PSMB2, PSMC3,
PSMC4, PSMC5, PSMC6, PSMD1, PSMD11, PSMD13, PSMD14, PSME3, PSMG1, PTBP1, PTGER4, PTGS2, PTPRB, PTPRK, PTX3, PWP1, PYDC1, QRICH1, R3HCC1L, R3HDM1, RAB33B, RAB35, RAB8A, RACGAP1, RAD51C,
RAI1, RAN, RANBP2, RANGAP1, RAP1B, RBBP7, RBBP8, RBL1, RBM14-RBM4, RBM15, RBM22, RBM3, RBM42, RBM8A, RBMX, RCC1, RCC2, RECQL, RECQL4, RELCH, RFC3, RFC5, RFWD3, RGS4, RIGI,
RIN1, RMI1, RNASE7, RNF103-CHMP3, RNF25, RNF40, RPAP2, RPL10A, RPL23, RPL6, RPL7, RPS20, RPS5, RPS6KA4, RPSA, RRBP1, RRM1, RRM2, RRP36, RSU1, RUNX1, RUVBL2, S100A10, SACK1D, SAE1,
SAMD9, SAMD9L, SAMHD1, SAP30, SAP30BP, SAPCD2, SART1, SASS6, SBDS, SCAF8, SCARA3, SEC11C, SEC61A1, SEC61G, SEMA3A, SEMA3D, SEPHS1, SEPTIN11, SEPTIN7, SERBP1, SETD2, SF1, SF3A1, SF3A2, SF3A3,
SF3B4, SFPQ, SFXN2, SGO1, SGO2, SH2B3, SH3BP4, SH3D19, SHCBP1, SHFL, SHMT1, SKA1, SKA2, SKA3, SLC10A7, SLC20A1, SLC22A4, SLC25A13, SLC25A21, SLC25A44, SLC26A2, SLC35A4, SLC4A2, SLC5A6, SLC71A2,
SLF1, SLIT2, SLTM, SMARCA5, SMARCD1, SMC1A, SMC3, SMC4, SMG7, SMIM44, SMPD4, SND1, SNRNP40, SNRPB, SNRPC, SNRPD2, SNRPG, SOX17, SPAG5, SPART, SPATS2L, SPC24, SPC25, SPCS2, SPDL1,
SPECC1L, SPIN4, SPTAN1, SREBF1, SRRT, SRSF1, SRSF10, SRSF2, SRSF3, SRSF7, SSRP1, STAT1, STIL, STIP1, STMN1, STT3A, SUCO, SUGT1, SULT1B1, SULT1E1, SUPT16H, SUPT6H, SUV39H1, SVIL, SVIP,
SWAP70, SYNCRIP, SYNJ1, SZRD1, TACC3, TARS1, TBX18, TCF19, TCF7L2, TCOF1, TCP1, TCTA, TEDC2, TET3, TFDP1, TGFBR2, THBS1, THOC5, THOP1, THRAP3, TICRR, TIMELESS, TIPIN, TK1, TM2D2,
TMCO1, TMEM164, TMEM200A, TMEM222, TMEM237, TMEM87B, TMPO, TMX2, TNIK, TNRC6A, TNRC6B, TOMM22, TOMM40, TOMM6, TOP1, TOP2A, TOPBP1, TOR1A, TPM3, TPP2, TPX2, TRA2B, TRDMT1, TRIM14, TRIM21,
TRIM25, TRIM26, TRIM28, TRIM61, TRIP12, TRIP13, TRIR, TROAP, TSC22D4, TTK, TTLL12, TUBA1A, TUBA1B, TUBA1C, TUBB, TUBB3, TUBB4B, TUBB6, TXNL1, TYMS, U2AF1, U2AF2, UBASH3B, UBB, UBE2C,
UBE2S, UBP1, UBR7, UHRF1, URB2, USP1, USP18, USP21, USP33, USP37, UTP14A, VAPA, VASP, VCF1, VEPH1, VEZT, VMA12, VPS72, VTA1, WAPL, WDHD1, WDR4, WDR43, WDR62, WDR75,
WEE1, WRAP53, WWP2, XAF1, XPO1, XRCC2, XRCC5, XRCC6, XRN2, YBX1, YES1, YTHDF2, YWHAB, YWHAZ, ZBED1, ZBTB2, ZC3H15, ZC3H4, ZDHHC6, ZFHX4, ZFY, ZMPSTE24, ZMYND8, ZNF107, ZNF300,
ZNF326, ZNF480, ZW10, ZWILCH, ZWINT, ZYX

Set: GSE233679 6 V 1 NICOTINAMIDE HUMAN
Study: GSE233679
